# LJP005 PC3 24H-CGP-60474-3.33

Organism: Homo sapiens
Source: Enrichr library LINCS L1000 Chem Pert
Set type: genes differentially expressed after treatment with a drug or compound
Resource: https://clue.io/

Up-regulated or higher (134):
ALOX5, HLA-DQB1, EIF5A, GSTA1, IL1R1, PTGIS, CYP4B1, ADAMTS1, FN1, KCNK3, TUSC3, EGR1, SLC39A8, TSPAN7, MAGEA6, PTPRC, LDOC1, BANK1, AOX1, HMGN5, SERPINF1, CFI, TMT1A, ENPP2, CYBRD1,
PROS1, TBC1D9B, MMP9, PDE1A, NTS, IGFBP2, MAGEA3, VAV3, CD74, FAS, GPX3, SFTPB, SCG5, CLU, PSPH, IFITM1, ASAP2, HLA-DQA1, LCN2, CXCL12, RARRES2, LYN, ACKR3, CP, LOX,
CLGN, MXRA7, GAS6, LIMCH1, CLIC5, SFTPA2, VCAM1, CTBS, PLAGL1, IDO1, CXCL10, CXCL13, GSN, CD200, SULF1, LITAF, DNAJC6, RAB31, SFRP4, LEPR, COL11A1, CTTN, ITGAV, HEXA, COL1A1,
TPGS2, C7, ASS1, PSMB9, ORM1, CPE, IGFBP5, ROBO1, SERPING1, GPNMB, MEIS2, IDH2, EPCAM, SERPINA1, BEX1, AQP1, FMO2, DAB2, CFB, MAN2B1, FOSB, ADGRF5, SLC6A8, EGFL6, FOLR1,
SOD2, MME, CALD1, NT5DC2, TNFAIP3, AP3S1, DSE, HLA-DMA, NR4A2, THY1, RNF130, SFTPC, CCL20, SCNN1A, OLFM4, SCGB1A1, SERPINA5, ADH1B, WIF1, FGG, VAMP7, TGFBI, H1-2, HLA-DPA1, TIMP3,
PLVAP, PRSS21, BLNK, SDC2, NUPR1, RHOQ, PCK1, LAMP1, C3

Down-regulated or lower (92):
- ACBD3 (acyl-CoA binding domain containing 3)
- ACTA1 (actin alpha 1, skeletal muscle)
- ADO (2-aminoethanethiol dioxygenase)
- AHNAK (AHNAK nucleoprotein)
- AHNAK2 (AHNAK nucleoprotein 2)
- ALDH3A1 (aldehyde dehydrogenase 3 family member A1)
- AQP3 (aquaporin 3 (Gill blood group))
- ARHGEF3 (Rho guanine nucleotide exchange factor 3)
- ATMIN (ATM interactor)
- ATP1B1 (ATPase Na+/K+ transporting subunit beta 1)
- AURKA (aurora kinase A)
- BLCAP (BLCAP apoptosis inducing factor)
- CA12 (carbonic anhydrase 12)
- CANT1 (calcium activated nucleotidase 1)
- CBR3 (carbonyl reductase 3)
- CCNA2 (cyclin A2)
- CDC20 (cell division cycle 20)
- CDC25B (cell division cycle 25B)
- CDC42EP4 (CDC42 effector protein 4)
- CDCA4 (cell division cycle associated 4)
- CDK1 (cyclin dependent kinase 1)
- CRK (CRK proto-oncogene, adaptor protein)
- CX3CR1 (C-X3-C motif chemokine receptor 1)
- CXCL14 (C-X-C motif chemokine ligand 14)
- DKK1 (dickkopf Wnt signaling pathway inhibitor 1)
- DUSP4 (dual specificity phosphatase 4)
- F2RL1 (F2R like trypsin receptor 1)
- FOSL1 (FOS like 1, AP-1 transcription factor subunit)
- GSPT2 (G1 to S phase transition 2)
- HOPX (HOP homeobox)
- HOXA10 (homeobox A10)
- HSPA8 (heat shock protein family A (Hsp70) member 8)
- IGFBP6 (insulin like growth factor binding protein 6)
- JADE2 (jade family PHD finger 2)
- KANK1 (KN motif and ankyrin repeat domains 1)
- KAT6B (lysine acetyltransferase 6B)
- KEAP1 (kelch like ECH associated protein 1)
- KLHL41 (kelch like family member 41)
- KRT14 (keratin 14)
- KRT15 (keratin 15)
- KRT6B (keratin 6B)
- LDLR (low density lipoprotein receptor)
- LY6D (lymphocyte antigen 6 family member D)
- MAPK6 (mitogen-activated protein kinase 6)
- MARCKS (myristoylated alanine rich protein kinase C substrate)
- MARCKSL1 (MARCKS like 1)
- MELK (maternal embryonic leucine zipper kinase)
- MRPS30 (mitochondrial ribosomal protein S30)
- MTERF3 (mitochondrial transcription termination factor 3)
- MYBPC1 (myosin binding protein C1)
- MYL1 (myosin light chain 1)
- MYO10 (myosin X)
- NOP56 (NOP56 ribonucleoprotein)
- NOTCH2 (notch receptor 2)
- NRIP1 (nuclear receptor interacting protein 1)
- PARP2 (poly(ADP-ribose) polymerase 2)
- PCNA (proliferating cell nuclear antigen)
- PHLDA1 (pleckstrin homology like domain family A member 1)
- PKP1 (plakophilin 1)
- PLK1 (polo like kinase 1)
- PLPP3 (phospholipid phosphatase 3)
- POLE2 (DNA polymerase epsilon 2, accessory subunit)
- RAB4A (RAB4A, member RAS oncogene family)
- RAE1 (ribonucleic acid export 1)
- RGS2 (regulator of G protein signaling 2)
- RIN2 (Ras and Rab interactor 2)
- RIOX1 (ribosomal oxygenase 1)
- RPL36AL (ribosomal protein L36a like)
- RRS1 (regulator of ribosome synthesis 1)
- S100A2 (S100 calcium binding protein A2)
- S100A7 (S100 calcium binding protein A7)
- SERPINB5 (serpin family B member 5)
- SFN (stratifin)
- SLC16A3 (solute carrier family 16 member 3)
- SLC1A1 (solute carrier family 1 member 1)
- SLC38A2 (solute carrier family 38 member 2)
- SLN (sarcolipin)
- SPRR1A (small proline rich protein 1A)
- SUV39H1 (SUV39H1 histone lysine methyltransferase)
- TFF2 (trefoil factor 2)
- TIAM1 (TIAM Rac1 associated GEF 1)
- TM4SF1 (transmembrane 4 L six family member 1)
- TMX4 (thioredoxin related transmembrane protein 4)
- TOB1 (transducer of ERBB2, 1)
- TRAPPC3 (trafficking protein particle complex subunit 3)
- TUBB2A (tubulin beta 2A class IIa)
- TXLNA (taxilin alpha)
- UBE2C (ubiquitin conjugating enzyme E2 C)
- USP1 (ubiquitin specific peptidase 1)
- USP22 (ubiquitin specific peptidase 22)
- USP7 (ubiquitin specific peptidase 7)
- ZNF586 (zinc finger protein 586)
